# GSE131649 2 V 5 HEMIN HUMAN

Organism: Homo sapiens
Source: Enrichr library RummaGEO DrugPerturbations 2025
Set type: genes differentially expressed after treatment with a drug or compound
Resource: https://rummageo.com/

Up-regulated or higher (101):
AKR1C1 AKR1C2 ARRDC3 ARRDC4 BCAR3 C1QTNF4 CAMSAP2 CASTOR2 CDH23 CLDN4 CLEC4A CLU COBLL1 CPEB2 CREM CSF3 CTSL DNAJC13 DOK7 DRC1 ECM1 ENO3 ERCC4 FAM13B FAM219A
FBXO30 FOSL2 FRG2B FTH1 FTL GABRQ GBP2 GCLC GCLM GCNT2 GPC1 GPNMB HBA1 HBA2 HBE1 HBZ HMGCS1 HSFX1 HTRA3 IGFN1 ITSN1 KIF21A KLF10 KRABD3 LAMC1
LIPH LRP12 LY6G6F MAFG MAP4K5 MCM5 METAP1 METTL22 MLLT11 NES NQO1 NR0B1 NUMBL OLFML3 OSGIN1 PCDHB16 PHLDA1 PI16 PLPP3 PPP2R2D PRRT3 PSG4 PTPRN RAB30 RB1CC1
RFX3 RHOB RNASEL RSPH6A S100A10 SELENOI SERPINE1 SLC25A45 SLC41A2 SLCO2B1 SPTA1 SPTAN1 SQSTM1 SYNJ2 TLR6 TM4SF19 TMEM245 TNFRSF9 TULP2 TXNIP TXNRD1 UBE2H UNKL UPP1 VWA7
ZNF460

Down-regulated or lower (188):
CYFIP2 CHCHD10 GDF11 ATP8A1 MLEC PTP4A3 MANF MSTO1 TTC17 LARGE2 ZNF641 SGCG GMDS EEIG1 VEGFB DNAJC10 NAAA MARK4 COL9A2 NAV2 PITPNM1 ISYNA1 SUCNR1 UNC5B TLCD2
HSP90B1 SEMA6B ERAP1 AIF1L TSLP CALR ZNF132 GATA2 CCDC116 BBC3 VHL CC2D2A SEMA3F SEL1L SLC39A14 DNAJB11 RGS3 GTF2IRD1 DLG1 RBCK1 ASPNAT NEK3 ZNF75D LRFN1 BEX5
MTMR4 RAD9A DLK1 SLC12A7 PRKCZ HNRNPA3 MNX1 PDIA3 ZFP92 KCNG1 RCC2 SSC4D HYOU1 ODF2 SDF2L1 KLHDC7B PTPRB ATP2A2 EMP2 TRABD PCOLCE SETX SOX12 GLIS2 AKAP1
CTNNA1 ATF5 NKD2 COL6A3 DTWD2 TDRD9 C11orf24 SERPINC1 OBSCN OS9 HERPUD1 STEAP3 TOP1MT MYH15 P2RX7 RCAN1 SHFL CEP164 MARCKS TMEM50B SEZ6L2 ARHGEF2 EPX ARHGAP20 B4GALNT4
ERO1B NFE2L1 HLA-F SELPLG GALNT10 EVC TBC1D1 LGALS3BP CLDN7 SLC39A11 ADGRA2 PRTN3 RIMS3 PPARA SKI CFI PRKX CRELD2 ZNF648 TRPV6 MYO1E COQ10A TMC6 CORO7-PAM16 DUSP9
GRIK1 PRXL2B CANX BOK DLX1 YPEL1 PLPPR3 ADCY8 MTA1 FAM86B1 HMX3 TMEM120B CISH ACKR1 ANXA6 CKB HSPA5 UGGT1 SH3BGRL MEGF6 STK32B PDIA6 SEMA7A FBXO2 TPBG
HOOK2 ZAP70 CCDC85C TNFRSF10B GIPC3 TMEM41B TMEM108 CUX1 C22orf23 PPP4R4 PITPNC1 PIK3R2 TFRC DBNDD1 DEPDC4 MAN1A2 SERPINH1 LAMP3 SLC18A2 QSOX2 KREMEN2 TNFRSF8 RERG ANKRD33 GRIN3B
INF2 GNAO1 NOTUM PTGS1 ARHGAP39 FOLR2 NASP MICAL2 SPRR2D CNN2 CABLES2 PDIA4 MMP1

Study: GSE131649
